Gene list: PSMB4
Species: Homo sapiens
Database: Harmonizome dataset CM4AI KOLF21J CRISPRi Gene Perturbation Atlas
Description: proteasome (prosome, macropain) subunit, beta type, 4. The proteasome is a multicatalytic proteinase complex with a highly ordered ring-shaped 20S core structure. The core structure is composed of 4 rings of 28 non-identical subunits; 2 rings are composed of 7 alpha subunits and 2 rings are composed of 7 beta subunits. Proteasomes are distributed throughout eukaryotic cells at a high concentration and cleave peptides in an ATP/ubiquitin-dependent process in a non-lysosomal pathway. An essential function of a modified proteasome, the immunoproteasome, is the processing of class I MHC peptides. This gene encodes a member of the proteasome B-type family, also known as the T1B family, that is a 20S core beta subunit. [provided by RefSeq, Jul 2008] (NCBI Entrez Gene Database, 5692)
Set type: gene perturbation
Association: gene-gene perturbation associations by differential expression of gene A following perturbation of gene B
Measurement: gene expression by RNA-seq

Increased expression (285):
SLC22A14 NANOS3 NXPH4 CD160 ACVR1C UNC13C HYAL3 ECEL1 RIMBP2 TM4SF20 RASSF10 MRPL53 CYP4A11 KRCC1 CD1D ENTHD1 ANGPT4 SRL TSSK4 HRH1 UPK3A COL20A1 MMS22L SLC5A8 RP1L1
KNG1 SLC46A2 IGFL4 DIXDC1 GJB3 KCNJ3 PAX9 PPWD1 FSCN3 KCNE2 CRX PLP2 ZBTB38 CCDC38 S100A5 HEPHL1 CORO6 ADH4 MPO PTGS1 PTGER4 BHLHE40 CACNA1I ARHGAP36 GFAP
OLIG1 MEI1 NEU4 PLD5 SNAP25 MFAP4 SHCBP1L MNS1 TRPV2 ARSI TMC8 ARHGDIG XNDC1N STX11 KRT86 TAF9B APOBEC3H TMPRSS7 TFF3 IGSF22 NBPF10 PROZ NHLH1 TMEM40 EPCIP
MYPN PNLIPRP2 RIPK4 LOC124906010 C1orf202 LOC124903233 ATP5MGL SPACA6 PTGR3 MAB21L4 GASK1B H2BC12 SMIM38 H4C1 GGTA1 ODAD1 C15orf62 CST3 ABCB11 ANXA10 GAPDHS AMBP TNFRSF1B ACMSD IRF4
CFAP99 TNFSF13B PRB4 GABRB2 NCAN RGS9BP PVRIG ANXA13 C10orf67 SHC4 C5 PGLYRP1 CLDN23 CCR3 REC114 LEF1 TLR8 TLR2 IL4 OR2A12 ZNF638 CXCL14 FPR2 OR2B11 EXOSC8
BPI EMX2 CD52 NPBWR1 CLEC4G TRIM54 ANKFN1 AGXT2 LMOD3 P2RY11 RASGRP3 MUC13 MUC19 HOGA1 KCNS1 GSTT2B MAPK11 ZMYND15 ZNF471 PMP2 DCAF12L1 NACA2 EBF3 ACOX2 CCL25
GTF2F2 GAB3 TNR SYNE3 IL11 SEC14L6 RGS8 SEL1L2 GPHA2 SLA HLA-G KCNA5 MEIS2 CASQ1 ACSS1 ZPBP EVI2A GOLGA8N ITGAL IBSP OR4D1 TP63 TEKT2 UBE2J2 P2RX2
EMILIN3 PROK2 EGR2 TEX11 IGF1 MDGA1 CHRNA6 PTPN22 NTN5 KLHDC8A CHST5 ABCA12 ADIRF NAT16 SOST EYA4 PSD2 R3HDML TRPM5 CACNG3 TRPM1 POPDC2 SLC8A3 ANGPTL6 SNTN
PARP15 TAS2R46 CLCNKA ADAM29 C10orf95 LCP2 SCIN GRAP2 PLGLB1 LDHC HBEGF CHRNA10 IL18R1 GAD2 ADGRF1 A1CF NOS3 PRSS27 LHX1 UBC KCTD11 SLX1B F13A1 DAND5 REL
SRP14 NEMP2 STRIP2 FOXD3 C2CD4D INSR NUTM2G METTL24 CNTN5 ZC3H7A FZR1 IPO7 SH2B2 TIFA PFKFB2 TM4SF18 DMC1 RITA1 EEPD1 SLC35D2 TUT4 PLXNA4 INSL3 DAP3 SZRD1
FIG4 YIF1A ADH5 SEMA3A ANTXR2 FAM227B SLC66A2 AMACR TSLIG3C MOB4 CSMD2 CASD1 ASH2L CAND1 TOX3 TSC22D2 PSMA5 PILRA CA14 BAG1 MTBP GPX3 NUP160 SSBP2 FBRSL1
PRR5 AQR SDC1 NDUFA10 FREM2 CAVIN3 CERS4 UBE2V1 FUNDC2 SMG8

Decreased expression (133):
RAVER2, PPM1M, GPRIN3, RPS3, INTS14, LAPTM4B, JAKMIP1, MIMS2, FOXB1, NDUFAF2, NUFIP2, RASIP1, CD302, SPAG1, CLGN, TBCA, LIN28A, SF3A2, SMYD5, GNAZ, PDE6G, LIPT2, RUNDC3A, RAB10, PLCD3,
HACL2, PROS1, PGAP2, SLC26A5, AP5Z1, KLK10, FOXK2, H2BC15, PCDHB16, CA2, SPDYE1, SUGP2, FGF8, SLC25A48, BTBD18, ST8SIA4, ADAM32, CFAP53, BAAT, KCNMB1, LRRIQ1, SMOC1, ZNF792, C16orf86, GPD1L,
STAG3, ARHGAP30, VENTX, TRIL, SPATA45, CER1, ANKS4B, CCNP, MARCHF11, SCUBE2, MYLK3, PCDHAC1, ZC3H11A, MAP1A, HSD17B1, TMEM61, FAM163B, FLNC, CCDC158, NLRP1, PGF, GABRD, GTSF1, ABCG8, PIERCE2,
DEUP1, DHRS2, SLC25A46, EXD3, RABL2B, HLA-DPB1, NEK11, DOCK8, CCDC77, MCM6, EYA2, DNAJC13, PSMB1, ZNF79, KIF26A, CCDC43, PLRG1, CYB561A3, PAQR8, PCDHB3, LRRC47, RNF111, TALDO1, TC2N, MXI1,
ZNF674, MCF2L2, LDLRAP1, IL15, SPOCK1, MRPL41, SMIM30, ZNF883, LAMTOR1, GLUL, TIMM9, CLCC1, ARID1A, HLCS, ARHGEF10, SNAI1, HYAL1, LCP1, CHRNA9, CCDC142, FKBP9, RNPEPL1, DNTTIP1, MPPED2, BRD4,
CYSTM1, RRAS, EPHX2, IFT27, AASDH, H3-3A, SPTY2D1, IRX2
